Organism: Mus musculus
Source: Enrichr library RNAseq Automatic GEO Signatures Mouse
Set type: genes differentially expressed between conditions of a GEO RNA-seq study

Up-regulated or higher (250):
1700012B09Rik, 2510009E07Rik, 2810459M11Rik, 6430548M08Rik, Abcc3, Dcc, Acvr1c, Adgre1, Adgrl3, Ahdc1, AI593442, Aif1, Aldh4a1, Alpk1, Ankrd13d, Apoe, Aqp4, Arl4a, Asic2, Atp1a1, Atp1a2, BC067074, Bcan, Bcas1, Bcl2l2,
Bhlhe22, Brinp3, Btg1, Ca7, Cacna2d2, Cacna2d3, Calml4, Camk2b, Cav1, Cav2, Ccdc136, Ccdc190, Cckar, Cd200, Cd82, Cdc42bpg, Cdh7, Cdkl2, Cep170b, Cers4, Cnmd, Cntn5, Cntnap5b, Col2a1, Col4a2,
Col4a5, Col4a6, Col6a1, Cox6b2, Cp, Crb3, Csad, Csf1, Csf1r, Csmd1, Ctsd, Cx3cr1, Cxcr4, Cyp26b1, Cyp46a1, Dio2, Dkk3, Dlg5, Dmrta2, Dnajb5, Dok5, Dpp4, Dpysl4, Drc10, Dusp4,
Eda2r, Efnb3, Eln, Enpp2, Epb41l4b, Ephb1, Ephb3, Eps15, Eps8, Fabp7, Fam167a, Fam53c, Fcrl2, Fgfr3, Flnc, Fmod, Foxg1, Fzd1, Gabra2, Gabra4, Galntl6, Gas6, Gdpd2, Gm12161, Gm14288,
GM20425, Gm4294, Gm43580, Gm5884, Gnao1, Gpr156, Grb2, Grik2, Gsap, Gsg1l, Hexb, Hrk, Htra1, Ifi203, Ikzf4, Insm2, Itgbl1, Jag2, Kcne5, Ldlrad4, Lgi1, Lgmn, Loxl1, Lrig3, Lrp1b,
Lrrc4c, Lrrc75b, Lsamp, Ltbp1, Luzp2, Ly6h, Lyve1, Mapre3, Megf8, Mfap2, Mgl2, Micall1, Minar2, Mmd2, Mndal, Mpeg1, Mr1, Mtss2, Nacad, Nacc2, Ncam2, Ncf1, Ncor2, Nfia, Nfix,
Nherf1, Nhlh2, Nlgn3, Nova1, Nr4a2, Nrbp2, Nrip3, Nrp2, Nrxn1, Nrxn2, Onecut2, Palmd, Pappa2, Paqr8, Pcca, Pccb, Pcdh15, Pcdh20, Pde1a, Pde2a, Pdpn, Pgpep1, Phlpp1, Pitpnm1, Plcl1,
Pld2, Plxdc2, Pmepa1, Pnma8b, Ppfia4, Ppp2r2c, Prelp, Prox1, Prr12, Prr18, Psd2, Pter, Pygb, Pygl, Rab11fip5, Rasl11b, Rcan2, Rec8, Reln, Rfx2, Rgs13, Rgs20, Rhcg, Rit2, Rnf152,
Rnf182, Scara5, Scube3, Sdsl, Sema3c, Serpinb8, Sesn2, Sfxn3, Shc2, Slc1a2, Slc1a4, Slc24a3, Slc27a1, Slc2a13, Slc38a3, Slc40a1, Slit2, Snca, Sorcs2, Sox3, Spock2, Spsb1, Srcin1, Srgap3, Stat3,
Stom, Stxbp5l, Synm, Synpr, Syt7, Tbc1d16, Tbkbp1, Timp2, Tlr6, Tmsb15b1, Tmtc2, Trhr, Tspan7, Tspoap1, Tspyl3, Ttyh3, Vav1, Vxn, Wnt5a, Wnt7b, Zcchc18, Zfp423, Zfp513, Zfpm2, Zic1

Down-regulated or lower (250):
2810047C21Rik1, 9430015G10Rik, Abcb7, Abhd10, Adamts20, Adamts3, Adgrl2, Ahctf1, Alk, Alms1, Ankrd49, Ap5m1, Arl5a, Arl5b, Aspm, Atad2, Atad5, Atm, Aurkb, B3galnt2, Baz2b, BC055324, Bcat1, Brca1, Bub1,
Bub3, Ca14, Cbx2, Ccna2, Ccnb1, Ccnb2, Ccnd1, Ccne2, Cdc25c, Cdc45, Cdc6, Cdk2, Cdk6, Cdkl5, Cdkn3, Cdt1, Cenpe, Cenpi, Cenpv, Cep152, Cep192, Cip2a, Ckap5, Clic4, Clspn,
Cmah, Cpsf4, Dcp2, Ddx20, Depdc1b, Dhfr, Dmrta1, Dna2, Dock11, Donson, Dut, Ehbp1, Eif1b, Elovl6, Ercc6l, Fam167b, Fam181b, Fanca, Fancd2, Fanci, Farsb, Fbxo5, Fignl1, Foxp2, Fzd8,
Gabpb1, Gas2l3, Gclc, Gdi2, Gen1, Gm10175, Gm11892, Gm8113, Gm9027, H1f4, H2ac11, H2ac19, H2az1, H2bc15, H2bc18, H2bc24, H2bc4, H2bc6, H2bc7, H2bc9, H3c15, H3c8, Haus5, HIST1H2AP, Hjurp,
Hmga1, Hmgn2, Hmgn2-ps, Inip, Ints2, Ints6l, Ivns1abp, Jade1, Jph1, Kbtbd2, Kcnv1, Kif14, Kif15, Kif18a, Kif4, Knl1, Kntc1, Lamtor3l, Lbr, Lima1, Lipg, Lmo3, Lpar1, Lratd1, Mak16,
Mastl, Mcm10, Mcm4, Mcm5, Mcm6, Mcm7, Mcmbp, Mis18a, Mki67, Mms22l, Mpdz, Mrpl40, Msx3, Mtbp, Mx1, Mybl1, Napepld, Nat8f4, Ncapd3, Ncapg2, Ndc1, Nelfa, Nmral1, Nmt2, Nsg2,
Nsl1, Nt5el, Nudt15, Nup155, Nup205, Nup62, Orc6, Pank4, Parp1, Pax6, Pcdh18, Pclaf, Pcna, Pdzph1, Pdzrn4, Pif1, Pkdcc, Plcl2, Pms2, Pold1, Pold3, Pole, Polq, Polr1b, Pou2f1,
Pou3f2, Pou3f4, Prdx6, Prep, Prkd3, Prom1, Ptbp2, Ptprk, Rab8b, Racgap1, Radx, Ranbp1, Rasl11a, Rbl1, Rcbtb1, Recql4, Rfc3, Rfwd3, Rhobtb3, Rnase10, Rnf144a, Rnf7, Rpf1, Rps6ka6, Rrm1,
Rrm2, Rtkn2, Sall4, Sel1l3, Sema3a, Sema5a, Sephs1, Sgo1, Sgo2a, Shcbp1, Shisa2, Shmt1, Slc1a5, Slc20a1, Smc2, Smchd1, Snu13, Spidr, Sytl5, Tamm41, Tedc2, Ticrr, Tipin, Top2a, Tox,
Tpx2, Tshr, Tti1, Ttll4, Ube2i, Umps, Usp44, Vipr2, Vmn2r29, Wdr36, Xndc1, Xpo4, Xrcc2, Yaf2, Ybx3, Zfhx4, Zfp1009, Zfp180, Zfp277, Zfp511, Zfp808, Zfp961, Zik1, Zranb3, Zwilch

Gene list: Assesment Foxg1 Targets E13 GSE95833 2
Study: GSE95833
